ZFX KO MOUSE GSE7069 CREEDSID GENE 178 DOWN
Mus musculus (genes given as human orthologs), ChEA3 benchmark signatures

Content: genes that go down after a single transcription factor is knocked out, knocked down or overexpressed (GEO study)

Genes (309):
CTBP1, ALAD, MRPS28, NDFIP1, RPN1, NRBF2, HMGB3, CCT2, UQCRFS1, DSTN, METAP2, GBP7, MARS1, GRSF1, CCT7, NDUFC2, PSMD12, NSUN2, SLC71A2, MRPS24, VDAC1, HSPA9, TKT, PACSIN2, PSMB4,
DDX1, RARS1, EXOSC8, COX5A, IFNGR1, RABGGTB, DAP3, PSMB5, METTL9, PRDX2, AHSP, GFI1B, NDUFB6, RRM2, TEX30, VAMP5, NDUFB10, SERF2, MRPL12, MRPL22, MICOS10, LGALS9, GLRX5, MT1A, ERH,
SLC7A5, MNS1, RNF187, GSTM5, GARS1, ORC5, NFE2L2, NOCT, CYCS, PHF10, RHAG, PMPCB, C1QBP, HNRNPLL, ATP5MC3, RHD, PSMC2, FLVCR1, DIS3, PHF5A, FDX1, SVBP, TMEM147, NIFK, SRSF3,
REXO2, POLR1D, EIF3G, MRPL16, MCM6, CTPS1, TIMM23, ABCB4, VDAC2, ATAD3A, GMNN, ATP13A3, GTF2H1, PRPSAP1, EI24, HSPE1, SEM1, GNL3, UBE2E1, NPTN, VCP, MIER3, NUDCD2, HARS1, PSMA5,
ROMO1, FTH1, NDUFV2, TOMM20, MARCHF5, PDCD5, SNRPD2, PDCD6, IMPDH2, NHP2, TAL1, RANBP1, ERMAP, NEDD4, ECI2, SNU13, COX6C, BLVRB, SOD2, SLC38A5, PICALM, PPID, GRPEL1, EMG1, CFDP1,
IFIH1, HEMGN, CREG1, VKORC1L1, TMEM41A, ATF1, NDUFA12, WDR3, LIG1, RRS1, PLSCR1, MAGOH, UBAC1, PITRM1, MYH10, PSMB3, SLC25A3, NAE1, HAUS1, SLC16A1, SUMO1, SNHG3, PPP2R1B, FBL, ATP5F1B,
BTAF1, SRM, PSMC6, PRPF19, EIF3D, RP9, TMEM14C, COX17, PSMD14, NDUFS6, AHCY, CD24, SLC40A1, AIFM1, PUS7, SNRPA1, YBX1, SMIM13, TCP1, SOD1, GBP2, NPM1, GVINP1, EEF1D, TNFAIP2,
HDGF, P4HB, MT2A, ACO1, UQCRC2, RUVBL1, OAT, RBMXL1, GPX4, CLPTM1L, LDHA, SLIRP, CUL4A, HSP90AA1, KPNA2, CS, PCNA, DUT, CCT8, GCLM, HTRA2, PHB2, PPA1, ATP5PD, TFDP1,
PNO1, RPS27L, CANX, PSMA2, ACSL5, PSMD6, UBA2, KLHL12, SUCLG1, DDX39A, PCBP2, HSPD1, DKC1, LYAR, AP3S1, NR1I4, VDAC3, CDC6, BCCIP, TXNL1, AMD1, ODC1, DPY19L1, NAF1, RDX,
MTHFD1, LBR, PPM1G, KLF1, CCNE1, U2AF1, SNRPF, UROD, HSPA1B, FLNB, PSMB9, HYCC1, GSTP1, OXCT1, UQCR11, CCT6A, EIF2S2, TIPIN, PGRMC1, PSME2, MRPL41, NR1I3, ISG20, NOP10, HAT1,
ALDH1A1, HSPA8, CIAO2A, HNRNPU, MINPP1, SPCS3, BCAP31, PRDX3, USP39, NANP, CCT5, POM121, NDUFA8, TIMM13, MAD2L1, RANGRF, MDH2, LARP1, GATA1, ATP5F1A, HSPH1, CCNB1IP1, TIMM10, RNASEH2C, CACYBP,
ATP5IF1, EEF1E1, TFR2, MOGS, DAZAP1, GLO1, BAG1, SGPP1, CYC1, MAT2A, RTCA, CSTB, DPY30, PNP, SLC25A5, MKI67, RPL22L1, CD81, GTF2A2, BCAP29, FEN1, SNX17, HMBS, RPIA, AQP1,
MRPL18, TALDO1, CASP3, RBBP7, SYCE2, ELL2, ASNS, PFDN6, ZRANB2
